Set: AB-35-RU30_0.1uM
Species: Homo sapiens
Database: Harmonizome dataset NIBR DRUG-seq U2OS MoA Box Gene Expression Profiles
Description: Dose=0.1uM (Novartis)
Set type: drug perturbation
Association: gene-drug perturbation associations by differential expression of gene following drug perturbation
Measurement: gene expression by RNA-seq

Increased expression (11):
CDC20, PPDPF, RHOG, RPL31, FBXW5, VIM, EIF4E2, UPP1, URGCP-MRPS24, PRAF2, TCOF1

Decreased expression (16):
NAGA, PMVK, CDK6, SH3RF3, BFAR, JPT1, CHST6, RNF7, NDUFAF8, GIT2, KDELR2, TMEM184C, LSM6, BZW2, RSRC2, TNFRSF10B
